ZKSCAN8
Homo sapiens, CM4AI KOLF21J CRISPRi Gene Perturbation Atlas, Harmonizome

Up-regulated genes (226):
PCDHB11, CD52, TMEM79, OR2T8, CAPN5, PKDREJ, KLK11, MARCOL, ARF5, PRRX1, SRD5A2, KCNH3, MBD3L1, NR1I3, PLGLB2, SPC25, NBPF3, PLAAT2, PNMA8B, MMRN1, GAREM1, USP3, SCARA3, TMUB2, KLK15,
FNDC1, ST18, LY6H, CIDEA, SIRPB1, TMEM270, HRCT1, DRC5, BDKRB1, PITX2, TMPRSS3, GOLGA8T, DRD3, CNTNAP4, ABCG5, TACR1, ZNF746, SH2D1A, AKR1D1, TCP11, SEMA3D, TAS2R60, SMPX, WDR64, KCNA5,
CD19, CYP24A1, LIPC, EIF4G2, DNAAF1, SIRPB2, LST1, FSTL4, ABCC11, CKM, PCDHGA12, ERICH3, NKX2-4, SPACA5, FRG2C, HBZ, CACNG3, CTXND1, ZCCHC17, CDKN1C, CCDC149, GOLGA6L4, SLCO1A2, CLDN2, SLC35F4,
SERPIND1, FOXC1, KLK14, ZNF726, SLC6A18, HAVCR1, SDF4, SLC45A2, KRT24, GMFB, SELENOW, PKLR, NXPE1, F11, TMSB10, BPIFC, DCN, TMC3, FTSJ3, GPR179, MSANTD1, FAM180A, NEK5, MAGEA6, CSRP3,
PCDHGB4, DNAJC22, EDN3, FAR2, POP4, PYGO2, CST1, CATSPERT, LAG3, DPEP2, CHGB, SLC17A3, RPS12, NLRP9, SLC51B, CHRNA2, PPDPF, CRTAM, FZD1, CHST8, ITGAM, OR2AG1, SMIM35, PMIS2, C11orf42,
SMCO3, FBXL22, TNRC6C, MAP3K14, C1QTNF9B, OR10A3, GRAP2, ZAR1, ZIC4, CARD6, TNFSF15, MRPL34, ITPRID1, RNF148, PPP3R1, ALDH3B2, ENTPD1, TDRD6, PRH2, NPNT, RAB33B, SYT15, RITA1, ELMOD1, DEFB134,
FOLR1, PEX5, ENTPD2, LY6G6C, TRMT112, TMEM86A, MUC7, TFPI, NAA11, MAGEA10, GCGR, SLC22A9, OLFML2A, GJA10, FOSB, FMOD, CRH, PLA2G12B, SERPINB2, GPRC5D, CSNK2A3, IGFBP2, GRIA1, GH1, PIK3R3,
CHIC2, ANAPC16, CFAP184, OVOL3, TNFSF10, FMO2, IPCEF1, SPDYE11, TSPAN8, CXCL13, ICAM5, UGT1A8, CLEC4D, PGA4, GALR3, MYO7B, GPR22, SRRD, NDUFA2, HLA-DQA1, PDZD9, OR2J3, ASB12, ADAD2, CHRND,
KRT14, ASIC4, ANGPTL8, ATP1B2, NDUFB9, KPNA4, FAM167A, SPTBN5, SLC28A3, WDFY4, ASB11, RHEBL1, LRRC4, CBLIF, UBE2U, ATP5PB, CBLN3, ESRRA, SPATA31G1, ZNRF4, FBXO21, SPATA25, CLEC16A, NPIPA3, FHL3,
CD6
